Organism: Homo sapiens
Source: Harmonizome dataset LINCS L1000 CMAP Signatures of Differentially Expressed Genes for Small Molecules
Set type: small molecule perturbation
Association: gene-small molecule associations by differential expression of gene following small molecule perturbation
Measurement: gene expression by L1000 assay

Increased expression (53):
1060P11.3, ANXA1, BEX4, CD200, CD36, CDC42EP3, CES1, CFB, CFD, CHI3L1, COL1A2, COL5A2, CPE, CPM, CSGALNACT1, CSNK2A2, CYBRD1, DEPTOR, EML3, ERBB4, EREG, F13A1, FAXDC2, G0S2, GMPR,
GSDME, GULP1, HOXB2, ID4, IGFBP5, IL1R1, KCTD14, LEF1, LGALS8, MEIS1, MEIS2, MN1, MYOF, NIBAN1, NR4A2, PDE4A, PDGFC, POSTN, PRKAR2B, SEMA3C, SPRY1, SULF1, TMC5, TNFRSF11B, TRIB2,
VCAN, VTCN1, ZNF589

Decreased expression (16):
- AQP3 (aquaporin 3 (Gill blood group))
- CD24 (CD24 molecule)
- CLU (clusterin)
- CXADR (CXADR cell adhesion molecule)
- CXCL14 (C-X-C motif chemokine ligand 14)
- DNAJC12 (DnaJ heat shock protein family (Hsp40) member C12)
- EIF5A (eukaryotic translation initiation factor 5A)
- MAB21L2 (mab-21 like 2)
- PALLD (palladin, cytoskeletal associated protein)
- PLK1 (polo like kinase 1)
- RABAC1 (Rab acceptor 1)
- STOM (stomatin)
- TCIM (transcriptional and immune response regulator)
- TM4SF1 (transmembrane 4 L six family member 1)
- TMED9 (transmembrane p24 trafficking protein 9)
- XBP1 (X-box binding protein 1)

Gene list: BRD-A63667919_-666_HEPG2_6.0_h_10.0_um
